# CSK knockdown 96h HA1E

Organism: Homo sapiens
Source: Enrichr library L1000 Kinase and GPCR Perturbations
Set type: genes differentially expressed after knockdown, knockout, mutation or overexpression of the named gene
Resource: https://clue.io/

Up-regulated or higher (300):
PCDHGC3, CIAO3, KCNK15, IFNW1, SEMA3B, COQ8A, LOC100130331, OR7C1, BEGAIN, PRO2964, DTNA, MYCN, F2RL3, PLA2R1, MRAS, DDIT4, C8ORF60, DNASE2, TBC1D2B, BCL2, LOC100131510, FCAR, CAPN10, ZNF518A, IRGC,
GPR50, MSI1, JAKMIP2, PCDHGA3, MORC1, MATN1, IL23A, NINJ2, DCHS2, GHR, NAIP, PIK3R4, CES1, CNNM2, GLT8D1, SLC27A2, ATXN3, LUZP2, TBX10, MSTN, CTAGE1, KCTD15, CDKL1, DBT, ADAM18,
ANKLE2, SDHAP1, OR2J3, MTRF1L, TTI2, MOS, STAG3L1, MAD2L1BP, IRGQ, ESR2, CORO7, HTN1, ANGEL1, LRFN4, FOXC2, AVP, OR1A2, PHAF1, PDX1, SESN1, FN3K, ADGRB3, FZD5, ABCC5, GRIA3,
HEXA-AS1, ACSBG1, RBMXL2, FETUB, PCNX2, WAPL, IGHV5-78, IFNA6, SMIM14, INPP5B, NUDT9, TEP1, CCT3, KCNK13, PRELID3A, RND3, RPL14, KCNQ4, IL17A, AMELX, ACHE, WIF1, MUSK, S100A12, VPS53,
SNAP25, LOC51145, SCIN, RPS13, SOCS3, GPR25, RFC1, TRIM26, PXDN, LOC729164, DPM1, HCRTR1, NUDT7, KCNJ10, GPR45, CCDC30, SMG7-AS1, KCNJ14, ATXN3L, TOPBP1, MRPS11, VENTXP1, GRM7, PCCA, CHRNB3,
PACC1, HCN4, GARNL3, EXTL1, LDLRAD4, NUP50, HOXD13, CDH7, APAF1, MID1IP1, WNT1, ADAM20, QPCT, TARBP1, RPA4, FOXL1, ENTPD7, SLC39A9, BMPR2, RASSF8, CHRND, OPRM1, TNKS, RPS15, LOC647070,
OR2H2, DCAKD, ULK4, SARDH, SERINC1, KIAA0513, PDCL, MUC1, ST3GAL2, EPB41, CLN8, PLP1, LCAT, AHI1, DDX42, DLGAP2, FIG4, SOX5, GDF9, ALDOC, KLHL9, AP5Z1, CACNB2, TBC1D22B, SOX21,
S1PR2, SERPINI1, PEX5L, ACKR2, KCNK10, GALNS, MAPKAPK5-AS1, TMOD2, MYL11, CYP1B1, IL17B, DUSP26, KIR3DX1, GFM1, RPL19, TMEM209, ING1, PURG, RAPSN, KCNAB3, DPP8, EEA1, DMC1, GRIA1, RNF32,
SEC22A, EML3, RNFT1, NRP2, HS3ST3B1, C2CD3, ZNF696, POU2F3, DRD4, AKR1D1, LOC1720, HOXB8, PCDHA5, CYTH2, SLC24A1, SUZ12, TNNC2, IRS4, RMDN3, HSD17B14, SLC25A42, ADARB2, NPBWR2, GNGT1, LOC57399,
TLL2, CEBPE, CCN2, ART4, LAMTOR2, C22orf31, SDC2, TNNT2, TPT1, HCG4B, NDUFA2, APOBEC2, RGS12, CTNS, OR52A1, TBCD, H4C7, TRPC5, CRYBA2, WARS2, OR12D2, SGCD, CTRL, RNF40, APOE,
DAB1, H2BC11, ANKRD55, LINC00260, HRH4, LCOR, EDRF1, MTUS2, ID2B, PCDH11X, PPP1R2C, MCF2, TCL6, SRD5A3, CST5, PIEZO2, TMEM39A, TNIP3, MC2R, GMPS, P2RY6, MTNAP1, SIRT7, VSIG10, BPY2,
HOXC11, DRD3, CNGA3, ZNF562, FOXD2, ZNF304, SOCS7, CDH15, SUV39H2, LOC100131298, SLC5A7, KPNA1, GFRA2, CAPN5, RPL27, OSBPL7, RADX, GRM8, TMEM135, DNASE2B, NDST4, ELP6, MADCAM1, QTGAL, LY6G6E

Down-regulated or lower (300):
ILK, DRG2, DR1, IFT54, BRD7P3, OR12D3, NPPC, CD63, MTMR3, FXYD6, SDC4, RPUSD2, TIMELESS, SPHK2, DOK5, HROB, CYP2U1, LPAR3, PLEKHO1, VIM, CCIN, NRBP1, CHRNA10, PLA2G2E, SLC22A14,
CLTB, MYCNOS, GRIN2B, PBOV1, MSN, APOOL, CSN1S1, CLEC2B, CLUHP3, DIPK1A, CCDC86, WAS, CRYGB, TELO2, ADAMTSL4, TACC1, GRM6, NPRL3, NOP14-AS1, GIPR, DENND6B, TTC12, IKZF2, OGFOD2, COQ3,
POLR1E, GABARAPL3, GPR137, ESYT1, RBBP9, SHOX2, TXNRD2, FTSJ1, SENP3, FLJ11710, FRS3, F11, ST7L, COLQ, ZNF35, IRF2, TRIM17, ZNF639, PHLDB1, RAX, IMPG2, CASP5, ARVCF, TSPAN4, CCDC57,
THTPA, VPS39, SERPINH1, RPSA, RRH, NPY2R, SFMBT1, GAPDH, SVIL, SNTB2, EXOSC2, KRT84, ARHGEF5, RNH1, PHB2, NEUROG1, GYPB, ZBTB7C, ARHGDIB, ECI1, MAL, PUF60, ZDHHC4, KIAA1654, DARS2,
MCM2, KRT35, TTLL4, VCPIP1, SLC22A2, PNPLA2, NDUFA10, HAS2, MMP25, ZNF532, CCN1, RPS6KA4, DOP1A, UBE2J1, ACADVL, SUPV3L1, PFN1, GUCA1B, SLC4A5, ZSCAN32, USP33, BECN1, GPATCH4, PRKCA, NFKBIB,
CAP2, SERPINF2, FOXM1, KCNA4, SYDE1, NDE1, GUCY2F, DUS2, PISD, PSMA1, KIF14, SFRP4, KIR2DS5, PDIA2, DUSP11, ADAMTS13, MORC2, ASMTL-AS1, MPL, ITGAL, GNAT1, KRTAP5-9, SMARCB1, ITGA3, THOC5,
BRCA1, DDAH1, ANKRD26, C5AR2, ASRGL1, TPI1, TAF13, TUBB6, MT2A, ANGEL2, TEX13A, FGF23, CMPK1, FAM76A, AHCTF1, FSHR, PRDM5, ITSN1, GART, CENPO, CFHR5, SPON2, E2F1, ZMAT5, FKBP4,
SAR1A, RPS6KA6, SLC25A1, HYDIN, TUBA8, PRRG2, TSR2, NABP2, UTP25, GSTT1, KRT19P2, MYO1C, UCP3, TTC38, KIR2DL1, ITGB1BP1, DDX49, FASTK, OTUB2, DYRK1A, VOPP1, CACNA1I, GRIP2, MIIP, TRMT5,
POLR2L, RNF38, FARS2, ZNF783, HPSE2, ZWINT, CAPZB, LOC100506571, NOL10, FARP1, IL22, TRMT61A, FAABTP, PTPA, MINAR1, HRH3, FSD1, IFNA7, CD160, SSTR4, KIAA0509, RBM28, PPP1R13B, TSR3, RPL18,
SDC1, ST20, MYNN, MGST3, ONECUT2, LOC100507284, TMEM151B, MRTFA, PCYT1A, AVPR2, UBE2D4, CRYBG1, THAP3, UTP14A, MRPL4, CASR, MRE11, RANBP1, HS1BP3, KAT8, LOC100131532, TMPRSS5, KAT6A, SCGB2A1, AQP6,
KDM8, ZNF550, TEDC2, ARK2N, HNF1B, EXO5, AMOT, NRL, POLL, CACNA1A, POLR3C, RARB, PAGE4, KRT37, HLCS, SLC25A22, INO80B, NCS1, DNAJA3, CMAS, TES, SIRT5, ASIC3, SETD2, PVT1,
HOXB9, LMAN1L, VWA7, SETD4, CDKL5, SLC35F6, SLC19A4P, FFAR3, PRY, TUT1, CBR1, UCHL5, SIPA1L3, KLHL18, CDCA8, HOXB2, CDKN2A, RPL11, MLF2, FAM153A, KRTAP2-4, PARP3, ADH1A, IL13, KLRD1
